Budesonide_CHP-212
Homo sapiens, Harmonizome dataset Tahoe Therapeutics Tahoe 100M Perturbation Atlas

Budesonide perturbation in CHP-212 cell line (Tahoe Therapeutics)

Set type: drug perturbation
Association: gene-drug perturbation associations by differential expression of gene following drug perturbation
Measurement: gene expression by RNA-seq

Increased expression (100):
AKAP12, IGF2, NRG1, GAPDH, GBE1, FAM13A, PCBP3, MEF2A, PLAT, FNBP1, TRIO, ZMIZ1, CENPF, STC1, MKI67, SDK1, PDGFRB, SLC25A37, KIAA1217, ZNF292, SSBP3, ANTXR1, ADARB1, PTPRM, RPTOR,
FKBP5, PER1, UBR5, NCOR2, SLC6A6, SLCO4A1, TBC1D8, H1-0, ANGPTL4, NUCKS1, KLF9, HMGA2, PFKFB4, DNMBP, CA12, RARA, UBE2O, SEPTIN9, SCG2, NRIP1, ARID5B, MIDEAS, YME1L1, TRIM25, SOX9,
RBMS1, PDK3, SMAD3, MDM2, GNG2, ZNF638, PCGF2, DDX39B, ESYT2, FAM219A, RNF24, EPAS1, DDX17, SLC2A3, SH3BP5, ATXN2L, HIVEP2, CDH10, RNF150, PDE3A, DLG5, CSNK1D, SRRM2, NFIX, CAMK1D,
UBAP2L, RUNX1, PPFIA1, ARRDC3, ELL2, PJA2, DYNC2H1, UBE2E3, GPC5, PABPC1, ARHGAP9, NIBAN2, METTL15, PTPRE, SCLT1, LENG8, MLXIP, PHF3, FLNB, FER, CENPE, KLF7, FNDC3B, NT5C2, TBC1D9B

Decreased expression (100):
- DDX1 (DEAD-box helicase 1)
- LSAMP (limbic system associated membrane protein)
- LPIN1 (lipin 1)
- LINGO2 (leucine rich repeat and Ig domain containing 2)
- EXT1 (exostosin glycosyltransferase 1)
- VIM (vimentin)
- COL3A1 (collagen type III alpha 1 chain)
- COL1A1 (collagen type I alpha 1 chain)
- PTMA (prothymosin alpha)
- LRFN5 (leucine rich repeat and fibronectin type III domain containing 5)
- DST (dystonin)
- NALF1 (NALCN channel auxiliary factor 1)
- ACTG1 (actin gamma 1)
- RPS6 (ribosomal protein S6)
- BMPR2 (bone morphogenetic protein receptor type 2)
- SYT1 (synaptotagmin 1)
- FMN1 (formin 1)
- ENAH (ENAH actin regulator)
- GREM2 (gremlin 2, DAN family BMP antagonist)
- RPL35A (ribosomal protein L35a)
- RPL23 (ribosomal protein L23)
- TPT1 (tumor protein, translationally-controlled 1)
- SLIT2 (slit guidance ligand 2)
- MYO6 (myosin VI)
- CPED1 (cadherin like and PC-esterase domain containing 1)
- ZFAND3 (zinc finger AN1-type containing 3)
- ROBO2 (roundabout guidance receptor 2)
- LUC7L3 (LUC7 like 3 pre-mRNA splicing factor)
- ARID4B (AT-rich interaction domain 4B)
- LMNA (lamin A/C)
- PTPRD (protein tyrosine phosphatase receptor type D)
- NREP (neuronal regeneration related protein)
- PALM2AKAP2 (PALM2 and AKAP2 fusion)
- RPL9 (ribosomal protein L9)
- PRKCA (protein kinase C alpha)
- KLHL13 (kelch like family member 13)
- HSP90AA1 (heat shock protein 90 alpha family class A member 1)
- GLG1 (golgi glycoprotein 1)
- SEC31A (SEC31 homolog A, COPII component)
- SSBP2 (single stranded DNA binding protein 2)
- HSP90AB1 (heat shock protein 90 alpha family class B member 1)
- SMURF2 (SMAD specific E3 ubiquitin protein ligase 2)
- HSPD1 (heat shock protein family D (Hsp60) member 1)
- CANX (calnexin)
- AHNAK (AHNAK nucleoprotein)
- ZNF804A (zinc finger protein 804A)
- PKM (pyruvate kinase M1/2)
- HSPA5 (heat shock protein family A (Hsp70) member 5)
- RPL37A (ribosomal protein L37a)
- ITGB1 (integrin subunit beta 1)
- TRA2A (transformer 2 alpha homolog)
- ANXA2 (annexin A2)
- MAP3K2 (mitogen-activated protein kinase kinase kinase 2)
- VDAC1 (voltage dependent anion channel 1)
- RGS5 (regulator of G protein signaling 5)
- AP3B1 (adaptor related protein complex 3 subunit beta 1)
- TLK2 (tousled like kinase 2)
- RPL34 (ribosomal protein L34)
- PDIA3 (protein disulfide isomerase family A member 3)
- BPTF (bromodomain PHD finger transcription factor)
- PACS1 (phosphofurin acidic cluster sorting protein 1)
- JMJD1C (jumonji domain containing 1C)
- TPST1 (tyrosylprotein sulfotransferase 1)
- RPS3 (ribosomal protein S3)
- KHDRBS1 (KH RNA binding domain containing, signal transduction associated 1)
- MAP1B (microtubule associated protein 1B)
- IL1RAPL1 (interleukin 1 receptor accessory protein like 1)
- TRIM24 (tripartite motif containing 24)
- SOX4 (SRY-box transcription factor 4)
- ZBTB20 (zinc finger and BTB domain containing 20)
- SIK2 (salt inducible kinase 2)
- THBS1 (thrombospondin 1)
- PTK2 (protein tyrosine kinase 2)
- VCL (vinculin)
- ANK3 (ankyrin 3)
- RBMS3 (RNA binding motif single stranded interacting protein 3)
- TOMM20 (translocase of outer mitochondrial membrane 20)
- MRTFA (myocardin related transcription factor A)
- MATR3 (matrin 3)
- TPM4 (tropomyosin 4)
- NAP1L1 (nucleosome assembly protein 1 like 1)
- FRMD4A (FERM domain containing 4A)
- CUX1 (cut like homeobox 1)
- XPO1 (exportin 1)
- HNRNPH1 (heterogeneous nuclear ribonucleoprotein H1)
- EIF3A (eukaryotic translation initiation factor 3 subunit A)
- DNAH14 (dynein axonemal heavy chain 14)
- RPL30 (ribosomal protein L30)
- FN1 (fibronectin 1)
- GPBP1 (GC-rich promoter binding protein 1)
- ARHGAP32 (Rho GTPase activating protein 32)
- CACNA2D1 (calcium voltage-gated channel auxiliary subunit alpha2delta 1)
- TMSB10 (thymosin beta 10)
- POTEF (POTE ankyrin domain family member F)
- YWHAE (tyrosine 3-monooxygenase/tryptophan 5-monooxygenase activation protein epsilon)
- PLEKHA5 (pleckstrin homology domain containing A5)
- GULP1 (GULP PTB domain containing engulfment adaptor 1)
- BRWD1 (bromodomain and WD repeat domain containing 1)
- CHD9 (chromodomain helicase DNA binding protein 9)
- CALR (calreticulin)
